Gene set: ML-265
Species: Homo sapiens
Database: Enrichr library Proteomics Drug Atlas 2023
Set type: proteins whose abundance changes after treatment with a compound
Resource: https://www.nature.com/articles/s41587-022-01539-0

Up-regulated or higher (145):
- DCAF5 (DDB1 and CUL4 associated factor 5)
- EPN3 (epsin 3)
- ADGRL1 (adhesion G protein-coupled receptor L1)
- GPN3 (GPN-loop GTPase 3)
- FGD1 (FYVE, RhoGEF and PH domain containing 1)
- PBX3 (PBX homeobox 3)
- SATB1 (SATB homeobox 1)
- ZSCAN32 (zinc finger and SCAN domain containing 32)
- PGGHG (protein-glucosylgalactosylhydroxylysine glucosidase)
- BBS2 (Bardet-Biedl syndrome 2)
- ARL4C (ARF like GTPase 4C)
- ERC2 (ELKS/RAB6-interacting/CAST family member 2)
- TMPPE (transmembrane protein with metallophosphoesterase domain)
- ARHGEF26 (Rho guanine nucleotide exchange factor 26)
- ZNF160 (zinc finger protein 160)
- AKAP6 (A-kinase anchoring protein 6)
- ZSWIM7 (zinc finger SWIM-type containing 7)
- BMPR2 (bone morphogenetic protein receptor type 2)
- PXMP2 (peroxisomal membrane protein 2)
- CDC42EP2 (CDC42 effector protein 2)
- CNKSR1 (connector enhancer of kinase suppressor of Ras 1)
- SEMA3F (semaphorin 3F)
- GREB1 (growth regulating estrogen receptor binding 1)
- TRMT2B (tRNA methyltransferase 2B)
- PDE9A (phosphodiesterase 9A)
- RASSF7 (Ras association domain family member 7)
- TM2D3 (TM2 domain containing 3)
- KDM8 (lysine demethylase 8 (putative))
- RABAC1 (Rab acceptor 1)
- HAUS7 (HAUS augmin like complex subunit 7)
- C2CD3 (C2 domain containing 3 centriole elongation regulator)
- TYW5 (tRNA-yW synthesizing protein 5)
- NQO1 (NAD(P)H quinone dehydrogenase 1)
- DUS4L (dihydrouridine synthase 4 like)
- PRRX2 (paired related homeobox 2)
- M1AP (meiosis 1 associated protein)
- USP19 (ubiquitin specific peptidase 19)
- SLC30A1 (solute carrier family 30 member 1)
- LRRC45 (leucine rich repeat containing 45)
- CRTC2 (CREB regulated transcription coactivator 2)
- RWDD2B (RWD domain containing 2B)
- PHLDB3 (pleckstrin homology like domain family B member 3)
- GTF3C6 (general transcription factor IIIC subunit 6)
- HMGN3 (high mobility group nucleosomal binding domain 3)
- OGFOD2 (2-oxoglutarate and iron dependent oxygenase domain containing 2)
- UBL3 (ubiquitin like 3)
- KLHL9 (kelch like family member 9)
- ISCA2 (iron-sulfur cluster assembly 2)
- ZNF700 (zinc finger protein 700)
- MARK4 (microtubule affinity regulating kinase 4)
- ENO1 (enolase 1)
- NADK (NAD kinase)
- TMCO6 (transmembrane and coiled-coil domains 6)
- MT1X (metallothionein 1X)
- TMEM51 (transmembrane protein 51)
- SCLT1 (sodium channel and clathrin linker 1)
- ZNF320 (zinc finger protein 320)
- VDR (vitamin D receptor)
- MT2A (metallothionein 2A)
- ARHGEF39 (Rho guanine nucleotide exchange factor 39)
- SFT2D3 (SFT2 domain containing 3)
- METTL26 (methyltransferase like 26)
- RNF130 (ring finger protein 130)
- NEBL (nebulette)
- SLC25A39 (solute carrier family 25 member 39)
- HRH1 (histamine receptor H1)
- TRIM41 (tripartite motif containing 41)
- RGS3 (regulator of G protein signaling 3)
- NR4A1 (nuclear receptor subfamily 4 group A member 1)
- FANCM (FA complementation group M)
- PEMT (phosphatidylethanolamine N-methyltransferase)
- FBXW8 (F-box and WD repeat domain containing 8)
- ZNF276 (zinc finger protein 276)
- TTLL4 (tubulin tyrosine ligase like 4)
- TMCC1 (transmembrane and coiled-coil domain family 1)
- THAP3 (THAP domain containing 3)
- ZNF16 (zinc finger protein 16)
- ZNF721 (zinc finger protein 721)
- ZNF629 (zinc finger protein 629)
- SIAH2 (siah E3 ubiquitin protein ligase 2)
- PDCD2 (programmed cell death 2)
- CCND3 (cyclin D3)
- DMAC2L (distal membrane arm assembly component 2 like)
- TTC39A (tetratricopeptide repeat domain 39A)
- ZNF274 (zinc finger protein 274)
- LSM11 (LSM11, U7 small nuclear RNA associated)
- COMMD5 (COMM domain containing 5)
- NRP1 (neuropilin 1)
- CDC42SE2 (CDC42 small effector 2)
- INPP5E (inositol polyphosphate-5-phosphatase E)
- SLC39A8 (solute carrier family 39 member 8)
- TAF1L (TATA-box binding protein associated factor 1 like)
- RASGRP2 (RAS guanyl releasing protein 2)
- SLF1 (SMC5/6 complex localization factor 1)
- MRPL55 (mitochondrial ribosomal protein L55)
- ZNF48 (zinc finger protein 48)
- ERO1B (endoplasmic reticulum oxidoreductase 1 beta)
- IRF2 (interferon regulatory factor 2)
- MCEE (methylmalonyl-CoA epimerase)
- PRR3 (proline rich 3)
- ABCC9 (ATP binding cassette subfamily C member 9)
- ZNF664 (zinc finger protein 664)
- SLC25A33 (solute carrier family 25 member 33)
- MED22 (mediator complex subunit 22)
- MRPS18C (mitochondrial ribosomal protein S18C)
- ABHD13 (abhydrolase domain containing 13)
- PUSL1 (pseudouridine synthase like 1)
- TXNL4B (thioredoxin like 4B)
- RGN (regucalcin)
- HAS3 (hyaluronan synthase 3)
- ZNF431 (zinc finger protein 431)
- GIGYF1 (GRB10 interacting GYF protein 1)
- SP4 (Sp4 transcription factor)
- MT1E (metallothionein 1E)
- CCDC138 (coiled-coil domain containing 138)
- NFIX (nuclear factor I X)
- DEPDC1B (DEP domain containing 1B)
- CPEB2 (cytoplasmic polyadenylation element binding protein 2)
- MAP3K11 (mitogen-activated protein kinase kinase kinase 11)
- ZIC2 (Zic family zinc finger 2)
- UBE2E2 (ubiquitin conjugating enzyme E2 E2)
- ZNF655 (zinc finger protein 655)
- MLLT3 (MLLT3 super elongation complex subunit)
- TRAIP (TRAF interacting protein)
- GRHL1 (grainyhead like transcription factor 1)
- ZNF444 (zinc finger protein 444)
- PAXIP1 (PAX interacting protein 1)
- CASKIN1 (CASK interacting protein 1)
- VIM (vimentin)
- GCH1 (GTP cyclohydrolase 1)
- TTC17 (tetratricopeptide repeat domain 17)
- CD82 (CD82 molecule)
- TRAF3IP2 (TRAF3 interacting protein 2)
- DUOX1 (dual oxidase 1)
- SATB2 (SATB homeobox 2)
- ASXL2 (ASXL transcriptional regulator 2)
- BMP4 (bone morphogenetic protein 4)
- ADCK5 (aarF domain containing kinase 5)
- SOCS2 (suppressor of cytokine signaling 2)
- ENTPD5 (ectonucleoside triphosphate diphosphohydrolase 5)
- SEL1L3 (SEL1L family member 3)
- PARP16 (poly(ADP-ribose) polymerase family member 16)
- NFE2L3 (NFE2 like bZIP transcription factor 3)
- RARG (retinoic acid receptor gamma)
- MT1F (metallothionein 1F)

Down-regulated or lower (146):
PTBP1 PUM2 BANF1 TCF7L2 TMEM184C IL10RB RTN2 VWA5A PRXL2A RAB36 B9D1 ATF7 FMNL1 GSTO2 MAGEB1 CIC PKD2 TANC2 CDR2L GJC1 RXRG RCAN1 ANGPTL4 BAZ2B IL6ST
MYH13 TMEM231 SERPING1 TXNDC11 SOAT1 HSPG2 TPM4 MTFR1L NDUFB8 NUDT7 SGSH UBE2G2 ERCC6L2 BORCS6 FADS1 AZGP1 VASN SNRK CMC4 EPG5 AURKAIP1 VWA1 MYO7B PIP PCBD1
POP5 HMGN4 CASZ1 CLN3 GPS2 NOL3 MCL1 METTL25 TNNC2 C4BPA SHFL ASB7 FITM2 RNASEH2C CENPH POLQ ZNF174 AMPD1 RMI2 KLF10 TNFRSF10D IRF5 PIK3CD TFDP2 BAG4
ELFN1 SLC19A2 FBXL20 KCTD1 JUN SLC39A10 ZNF250 COA6 MINDY2 SPHK2 PRG4 CNTRL PALM SUSD2 FAN1 PEX13 CEP295 LYPLA2 EPHA5 PCSK9 ATP9A COBL MED19 AGRN SAMD4A
MRPL50 TIMP2 R3HDM2 CST6 SEZ6L2 SLC27A3 HOXB4 FBXL19 ACTBL2 PNKD CORO2B FGB PEX5 PMF1 MXRA7 HPX FUBP1 SCRN3 MIER2 CDKN1A DAAM1 RABIF F13A1 IQGAP2 TMEM41A
SLC39A4 FBXO41 CALB2 CELSR1 C5 TLL2 MINDY4 ZNF175 BACH2 DENND3 NECTIN1 SYNE1 TMEM179B RBPJL KATNBL1 ANKRD36C ABHD17A TIMP3 TRERF1 BCL7B TAB3
